TGFBR2 KNOCKOUT MOUSE GSE36778 SAMPLE 2025
Mus musculus, KEA3, kinase perturbations GEO library

Content: genes that change after a single kinase is perturbed (GEO study)

Genes (280):
Gm2026, Lypd8l, Mir100hg, 2900026A02Rik, 9130221H12Rik, Ccdc9b, Abca2, Abcc1, Acadsb, Acan, Acsl1, Adamts10, Adamtsl5, Adarb1, Adcy5, Adgra3, Aebp1, Akt3, Angptl2, Ank, Ank2, Aoc3, App, Arhgef10l, Asap2,
Asb2, Atp1a2, Atp1b2, Atp2a2, Atp2b4, Bcam, Bmp3, Bmpr1a, Btg1, Cacna2d1, Calcoco1, Cald1, Casq1, Ccdc3, Ccnd2, Cdh6, Cdkl5, Cds2, Clip3, Clstn1, Col15a1, Col18a1, Col4a2, Coro1c, Cped1,
Creb3l2, Crebbp, Crim1, Crip1, Crispld2, Crtc3, Cspg4, Csrp2, Ctdsp2, Cytl1, Dag1, Dkk3, Dmd, Dmpk, Dock10, Dock5, Dsp, Dst, Ecm2, Efhd1, Emc10, Enah, Enpp1, Erdr1x, Ergic1,
Ext1, Fblim1, Fbxl22, Fbxo30, Fbxo32, Fgf2, Fgl2, Fmo2, Fry, Fzd2, Gaa, Galnt2, Gask1b, Gatad2b, Gid4, Glg1, Gm14326, Zfp1003, Gm14430, Gm3893, Gm4724, Gm5859, Gm3892, Gnb4, Gsn,
Hba-a1, Hbb-b1, Hbb-bt, Hbegf, Herpud1, Hey2, Heyl, Hip1, Hipk1, Hspa2, Hspg2, Htr1b, Hyal1, Inmt, Inpp4a, Itga7, Itga8, Itga9, Itgb3, Itgb5, Itgbl1, Jph2, Jup, Kank1, Kcnh2,
Kcnj15, Kcnma1, Kcnmb1, Kif13a, Klf7, Klhdc3, Klhl38, Ldlrad3, Ldlrad4, Lgr6, Limch1, Lims2, Lrrc75a, Ltbp1, Ltbp3, Ltbp4, Map1b, Map3k7cl, Marveld1, Mbnl1, Mcam, Mef2d, Mfap4, Mfge8, Mfhas1,
Mgp, Mir143, Mir145a, Mmp17, Msrb3, Mtus2, Myh10, Myh11, Mylk4, Myo1d, Myo9b, Myocd, Ncam1, Ncoa3, Neo1, Net1, Nexn, Nnt, Nomo1, Notch2, Nox4, Npnt, Npr1, Nr1d1, Nrbp2,
Nrep, Ntn1, Nupr1, Or2t43, Or2t29, Or2t49, Osr1, P3h2, Pamr1, Pde4dip, Pdgfrb, Pdlim1, Pdlim5, Pdlim7, Perp, Phf2, Phtf2, Pitpnm2, Pkd1, Pkp4, Plcb4, Plekhg3, Plin4, Pmepa1, Ppp1r14a,
Prelp, Prrc2b, Prss57, Psap, Ptgis, Ptprz1, Ramp1, Rcn3, Rhobtb1, Rock1, Rrad, Samd4, Scarna17, Scpep1, Scube3, Sec24d, Sec31a, Sema3f, Septin6, Septin9, Serinc5, Serpine2, Sgcg, Sh3rf2, Shisa4,
Slc20a2, Slc25a23, Slc2a1, Slc44a2, Slc48a1, Slit3, Smim14, Smpd1, Smpdl3a, Smtn, Sntb1, Sod3, Sorl1, Sost, Sparcl1, St3gal2, Sulf2, Sun2, Sync, Syne1, Syt15, Tagln2, Tgfbr1, Tgm2, Thsd4,
Tinagl1, Tmem229b, Tmem43, Tmem47, Tmtc1, Tnk2, Tns1, Tns2, Tnxb, Tppp3, Trabd2b, Tspan2, Ttc28, Ttc7b, Twsg1, Utrn, Vamp2, Vezf1, Vldlr, Wdr1, Wfdc1, Wif1, Wtip, Wwp2, Xpr1,
Zbtb20, Zbtb38, Zfhx3, Zfp362, Zyx
